Alzheimer's disease DOID-10652 human GSE36980 sample 520
Homo sapiens, Enrichr library Disease Perturbations from GEO

Study: GSE36980
Set type: genes differentially expressed in disease samples or models against controls
Resource: http://www.ncbi.nlm.nih.gov/geo/

Up-regulated or higher (274):
A2ML1, ABCG2, ABI3BP, ADAMTS1, ADAMTSL3, ADGRA3, ADH1B, ADIRF, AEBP1, AHNAK, AKR1C2, ANGPT1, ANO6, ANTXR1, ANXA1, APLN, APLNR, AQP4, ARMC3, ARRDC4, ART3, AZGP1, BAGE4, BCL6, BGN,
BTG2, C1orf87, C4A, C7, CAVIN1, CCDC190, CCL2, CD109, CD24, CD44, CDH23, CES1, CFAP126, CFAP276, CFAP47, CFAP54, CFHR3, CHDH, CHST6, CLEC2A, CLEC9A, CLK1, CNGA3, COLEC12, CP,
CR1, CRTAP, CT45A1, CT45A6, CTSH, CXCL2, CXCR4, CYBRD1, CYP27A1, CYP4F11, DDR2, DNALI1, DTNA, DUSP1, ECM2, EFEMP1, EFHB, EMP1, EMP3, ENTREP1, EQTN, ERBIN, EVI2B, EXPH5, F13A1,
FADS1, FAM81B, FAP, FBXO44, FIBIN, FLNC, FMO2, FMO3, FOS, FRZB, GABRE, GAGE2E, GALNT15, GDPD2, GEM, GFPT2, GJA1, GLIPR1L2, GMPR, GNG12, GOLIM4, GPNMB, GRAMD2B, GSTT1, H1-2,
H1-4, HLA-DPA1, HLA-DPB1, HLA-DRA, HLA-DRB4, HMBOX1, HPR, HSPA1A, HSPA1B, HSPB1, HSPB8, ID3, IL17RB, IL1R1, IL33R, ITGA2, ITGB4, ITPKB, ITPRID2, JUNB, KCNE4, KCNJ16, KLRC4, LAMA4, LINC00216,
LINC00310, LOC100996333, LOC645188, LPAR4, LRAT, LYZ, MASP1, MATN2, MID1IP1, MPZL2, MYO5C, NDNF, NFIA, NR4A2, NUPR1, OCLN, OGN, OMD, OPRK1, OR4F29, OSBPL11, PALLD, PCDH18, PCDHB4, PFKFB3,
PGAM2, PHGDH, PHYHD1, PI15, PIRT, PLCE1, PLEKHH2, PLSCR4, PLTP, POSTN, PRRX1, RFTN2, RFX2, RFX4, RGR, RNASE2CP, RNF19A, RNU11, RNU4ATAC, RPPH1, RPS28, RXFP2, S100A12, S100A8, SCIN,
SELENBP1, SERPINA3, SERPINI2, SFRP2, SFRP4, SH3BGRL, SLC13A4, SLC14A1, SLC22A2, SLC25A18, SLC47A2, SLC7A11, SLC9A9, SMAD9, SNORA13, SNORA14A, SNORA14B, SNORA19, SNORA20, SNORA21, SNORA37, SNORA38B, SNORA3A, SNORA4, SNORA44,
SNORA48, SNORA49, SNORA50A, SNORA52, SNORA54, SNORA57, SNORA60, SNORA61, SNORA62, SNORA68, SNORA73A, SNORA74A, SNORA75, SNORA80E, SNORA9, SNORD104, SNORD105, SNORD109A, SNORD114-3, SNORD115-1, SNORD115-20, SNORD115-3, SNORD115-32, SNORD115-33, SNORD115-44,
SNORD14C, SNORD14E, SNORD15B, SNORD29, SNORD32A, SNORD35A, SNORD36B, SNORD41, SNORD45A, SNORD45B, SNORD46, SNORD50A, SNORD61, SNORD68, SNORD82, SNRPN, SNTB1, SORBS1, SPARC, SPX, SRPX2, SSPN, ST6GALNAC2, SYNM, SYNPO2,
SYTL4, TF, THBS1, THBS4, TJP2, TMEM123, TNFSF10, TOB1, TOB2, TRDN, TRIP10, TTN, TXNIP, UIMC1, VCAM1, VCAN, VNN2, WDR49, WHR1, WWTR1, ZFP36, ZFP36L1, ZFP36L2, ZIC1

Down-regulated or lower (325):
ST6GALNAC5, CTAGE10P, SLC6A17, TSHZ2, GABRA3, HOMER1, SERPINF1, IPCEF1, PRKCB, DPP4, ATP2B3, SLC10A5, GREM1, NREP, MEPE, TTR, GABRA4, MIR382, TMEM268, MAPK6, CADPS2, STAC2, MUC15, NEFM, MMP3,
PHACTR1, SERPINB2, SERPINI1, REEP1, NPSR1, OR14I1, SLC7A14, ERAP2, NELL2, GFRA2, CKMT1A, BCAT1, MND1, ATP6V1G2, ZNF215, KCNQ5, TDO2, INA, FGL1, SLC30A3, PPEF1, NRXN3, NCALD, C5orf22, GLRX,
NAP1L2, STRBP, MIR136, STS, AQP9, SLC16A6, PLA2G5, SCN3B, ATP6V1A, NPTXR, HPCA, CACNG3, GALNT17, LGI2, ATP6V1C1, ANXA6, NPTX2, LRRC2, MAL2, MAN1A1, EPHA4, UCP2, DUSP4, MAS1, MAPK9,
NDUFB5, PVALB, PARM1, NRSN1, NEUROD6, CHGA, SYN1, KCNH5, NAPB, IL12RB2, EFNA3, PDYN, RALYL, FAT3, HGD, VWC2L, IFITM10, WIPF3, GABRA2, RGS7, SNORD114-2, NECAB1, CAMK1G, CHGB, ADCYAP1,
UTS2B, CLUL1, TAC1, VGF, CDH8, PCSK1, IFI6, FREM2, MARCHF11, MIR95, GABRG3, PORCN, GRB14, DCC, HTR2A, ZNF705A, GLRB, SCN2A, NDUFAF5, TMEM229B, CLEC5A, FABP3, PTPN3, NOL7, CNST,
PREP, CIP2A, SYT4, RGS7BP, CA12, SNAP25, RET, SERF1A, SVOP, NMRK1, FNDC9, NEFL, MMP10, PHF24, CRHR2, NKIRAS1, KRT222, NIPAL2, MIR31HG, SLC12A5, PDE2A, ORAI2, PTGS2, HTR3B, HOPX,
CCKBR, MIR154, TRIM36, GABRG2, ELOVL4, IBSP, HCN1, PPME1, PLCD4, SV2C, NELL1, STAT4, RBM11, ICA1, SYN2, WIF1, ROBO2, IL36R, SNORD13P1, ATP1A3, ACOT7, GPR26, MIR9-2HG, CFAP263, OTOGL,
CEP15, CBLN4, ANKRD30A, PART1, NEDD4L, TAGLN3, RBFOX1, DUSP6, FIP1L1, IFI44L, LMBRD2, FAM3C, TRAPPC6B, OPCML, RTN3, BDNF, POPDC3, SLC6A7, HS3ST2, BLOC1S2, CCDC68, SV2B, RNF182, KCNJ6, ATP2B2,
TOMM20, ANKRD34B, LDB2, GABRA1, SNORD113-4, FGF9, KCNA2, QPCT, SNORD113-3, OLFM3, ELMOD1, SV2A, RETSAT, ATRNL1, MSC, ADAM23, GREM2, RORB, GRIN2B, RAB15, PLCB1, NUAK1, SLC17A6, GOT2, FAXC,
RAB27B, SCG2, FAM234B, SLN, RIT2, PFKP, GABBR2, RPH3A, CREG2, TPI1, PCP4L1, MET, TAFA1, SSX2IP, VEGFA, NPY, B4GALT6, HIGD1A, PNOC, CNDP1, GPR158, EFL1P1, PPM1E, ELAVL4, LOC440896,
ZMAT4, RNU5F-1, TTPAL, LDHA, PLIN2, STRIP2, GRIN2A, NPY5R, HUNK, KCNH1, STMN2, ANKRD22, UBLCP1, NEFH, DCLK1, TMEM229A, ATP6V1E1, CRHBP, PWWP3B, CHRNB2, OXR1, FAM163B, CACNB4, HS6ST3, CCNC,
SNORD116-18, SEZ6L2, FNDC5, NT5DC3, MIR519B, CKS2, NRN1, SNORD114-6, RGS4, HPRT1, ATP6V0D1, NNAT, EHD3, SNORD116-21, MEIOB, CHML, MIR153-1, ENC1, SATB1, UBE2T, PIH1D2, CRYM, NRIP3, KCNB2, CCDC3,
SNORD75, OSTN, GBA1, HBA1, SYT13, SORCS1, RERG, CHRNA1, LUM, SYT5, SMYD2, PSPH, LY6E, SULT4A1, CPLX1, ABRAXAS1, SPTSSB, USP17L6P, FSTL4, ENPP5, BAAT, NME5, CTXN3, PTPRN, EEIG2
